# GSE233647 2 V 3 DOCETAXEL HUMAN

Organism: Homo sapiens
Source: Enrichr library RummaGEO DrugPerturbations 2025
Set type: genes differentially expressed after treatment with a drug or compound
Resource: https://rummageo.com/

Up-regulated or higher (1010):
PLOD3, VGLL4, ANKLE1, ABCD1, ZNHIT1, CDX2, LRATD1, KCNG1, SOX21, FABP4, FOXF2, ACOT8, SNCA, DSEL, HOXD13, GLB1L3, SLC35E1, BHLHE41, AGXT2, TWIST1, CSE1L, BMP7, KLC3, MTBP, PABPC5,
CHAMP1, TOP1MT, CD300LG, NOTCH2NLR, CCDC71L, LRRC47, BET1, PNPLA8, ZNF804A, ZNF791, PDZRN3, SLC6A8, HECA, RNF114, LYPD3, CYP4X1, CRY1, CDA, SEC24C, SHISA3, B4GALNT4, SH3BP5L, C10orf90, RPS24, SATB1,
IGFBP1, MSL3, CFAP97, THNSL1, PRDX5, EBF3, TAF1, GABRB3, GPR156, MAG, IGFL1, THNSL2, SLC26A5, CENPL, SLFN5, CDH11, VIPR1, ZNF260, TBKBP1, NAP1L3, TCF7L2, MORN1, ANKRD37, LYPD6B, MTDH,
ARPP21, RNF139, RASA4, CBFA2T2, ACBD3, MCOLN2, HNF4G, SRGN, HOXA9, KRT6A, SULT4A1, SOX9, ADGRF4, HS3ST3A1, IFT38, BROX, RBM5, VDAC2, SYT14, DOCK6, ORC5, GFPT2, TNS4, LPAR1, SACK1F,
ATG3, NPY, ST6GALNAC1, PRLR, CEP15, COL5A1, CASP4, TENM1, RNASET2, FBXW9, SYT7, RAB17, RAB36, SETBP1, OXTR, MBTD1, CYP3A5, OR2T8, NTF3, GATA3, GLIPR1, ATF6, FBXO32, GRINA, SH3RF1,
MAP1S, PTPRN2, DTD1, ZNF496, GJB5, PXK, ZNF251, NPTX2, SLC25A53, TSR2, PLPPR4, FBXO28, UPF3A, CHCHD1, GUCY1A1, DUSP9, IKBKE, PRRC2C, MTHFD1L, NRBF2, TBC1D31, MAP7, ANKIB1, ADGRB1, FST,
SDC2, ACP7, TMEM167B, PLEKHA5, POLM, ST3GAL1, PI3, SAR1A, NCF2, COG1, KPNA7, UQCC1, ESRP1, NR1D2, CD8A, HSPH1, PHKA2, ALPL, ITGA4, ANXA10, TRIM4, MYRIP, PLPPR5, ARSL, ULBP2,
STEAP1, PIGH, ZSWIM8, GJB6, ACAA1, TM4SF19, TRIM29, RIN1, ADAM8, LUM, ADAMTS20, TNNI1, HCAR1, EBF2, TNNC1, HOOK2, GALNT15, SYPL1, GABRA1, VPS50, KCNK4, KCNH8, C6orf132, ZNF428, GPC6,
SP6, SP8, ZNF365, WDR72, RAB3IL1, FLT1, PPARD, SNN, CUX2, KHDRBS3, SLC25A14, GJB2, ARL8B, HEPH, EPGN, ZNF710, TGIF2, C1orf174, CLMP, ZNF564, HOXA4, PABPC4L, RUNX2, EPCAM, S100A8,
ZKSCAN1, PODXL, SDHAF3, KCNMA1, LEF1, MYD88, CAPZA2, EPPK1, KLF5, EPHB2, SOX8, SMIM30, SNX31, HOXB13, RSAD2, JPH1, TMEM71, ZNF536, SPRED1, PGM3, GPC4, PLTP, GABRA3, SYS1, CDH6,
TUSC1, DDRGK1, CCL26, ADPRHL1, KLK10, PPP1R13L, SERPINE1, ITGBL1, DPM1, EPB41L3, CRMP1, DDX60L, SAMD9, DNAJC9, MIB2, WNT9A, SIX2, XRRA1, HMX1, RERG, SERAC1, PRAC1, PLXNB1, MSH3, CBLN1,
LRRC58, NADK, PTGFR, MARVELD3, TC2N, OGDHL, CCN3, ACOT9, HS3ST3B1, RBSN, ZMAT4, THRB, TSPAN8, EPHA3, ANGPT1, CIMAP3, NVL, VAV3, LAMB1, RHBDL2, PDAP1, CNRIP1, C14orf39, CD24, GID4,
KCNK1, IRF7, ARHGAP39, MSX1, SPINT1, UFSP2, RPRM, EYA4, CUL2, THSD1, ECD, ELAVL2, AFF2, PELI2, TOX3, VCF2, DCLK1, TOMM34, SLC8B1, ADO, KCNA2, STK38L, SPOCK1, PKNOX2, DLGAP4,
GALNT3, SLC25A4, RBP4, ZNF334, BBS1, FITM2, DERL1, PARD3, SEMA7A, VAMP4, TRHDE, STK35, NLGN4X, NIPAL4, DYNC1I2, KIF9, ULBP3, OR2W3, KCNK2, TSPYL5, PAX8, SYN2, TMEM52, FYB1, PLD5,
SLC4A3, DPYSL4, NMNAT1, KCTD12, NETO1, GNG11, MLH1, CR2, RASSF3, WDR48, ST6GALNAC5, FBP1, EDNRA, HSD17B4, CACNA1H, HMGA2, AGMAT, MKRN2, SIRPB1, CNTN4, SH2B2, EXT1, ENTPD3, NES, LRRC8E,
GLI3, CAB39, UCP1, OR8G5, MBTPS2, PRKG1, C8orf33, RAI2, NAA50, CHRFAM7A, EHF, GABRA5, SLITRK2, CCDC136, BRME1, LRATD2, KCNQ2, SUCO, PTPRD, SPINK13, PTCD3, CSTA, CHMP2A, NPY1R, IQCB1,
MYL2, SLC22A4, IL7R, DLGAP1, GLIS1, SPOCK3, ZNF439, UTS2, LOC102724023, DCAF4, MRPL20, CGB8, ZMIZ1, TTC38, RABGGTA, CHMP4B, EN2, PHF8, VASH2, TRAIP, ATXN7L1, NEXMIF, OSBP2, SLC24A4, GGA3,
MMP23B, MMRN1, RTKN2, CRNKL1, FRAT2, SERPINB7, CADM2, KCNJ12, CTTNBP2, ISL1, ATG7, TTYH2, UNC13A, FZR1, MREG, ZIC2, MAPKAPK2, SLC12A9, TLR2, CDH2, PCDH20, COG5, PDE10A, BEX4, ASAH2B,
SULF1, AOX1, DNAAF11, PCDH18, BHLHE40, KIF21B, DDX59, COL27A1, SRPK2, RASA4B, NALF1, PSEN2, EXOC1, BEX2, NME5, WASHC2A, OLFML3, NEK4, FAM13C, PDHA1, PLIN2, ZFYVE1, PID1, TLE3, HSPA9,
INAVA, TCP1, ZSWIM7, FAM107B, KCNN2, B3GNT4, SPATA2, GRIP2, TFAP2A, CCBE1, PLEKHG5, ZNF71, TSC22D4, VEGFC, DUSP7, KRT75, ARL4C, FOXG1, DLX1, TNFAIP6, SNX9, NELL2, TFAM, SIM2, KRT16,
CXXC5, PEX3, TSNARE1, FRMPD2, TMEM70, RPE65, RFTN1, CMKLR2, TFB1M, FYN, FOXF1, LAD1, SAMD8, VPS28, PAAF1, PTN, GTPBP10, SMURF1, LPL, SLC4A11, IFI16, PPP3CB, SYAP1, IGFBP3, FAM149B1,
CDYL2, EOMES, ARFIP1, ATG5, UFM1, MRPL18, MAGED4, AGR2, SLITRK6, PDCD6IP, CPA4, PJA1, CHMP4C, IL13RA2, MUC13, CSF3, JAG1, KCNA4, CDK5RAP1, MAP9, ZNF548, DNAJB1, GALNT6, E2F7, ETFDH,
DCTD, SMPX, CNTFR, TRAPPC14, SHISA2, ADCY9, EIF1AX, DCAF12L2, ZNF692, SYTL3, IL18R1, PRXL2B, UTP18, TRIB1, TAF1B, CAPSL, CBR4, PNLIPRP3, KRT37, EVA1A, PCMTD2, CARS2, P2RX7, OSBPL2, ZCWPW1,
ABI3BP, ADORA2B, ASNS, ZNF34, RFX8, SIDT1, ERVK3-1, CBX2, SLC43A1, DCAF5, NPAS2, PPIF, CNOT10, DNAJC11, SNRK, SDCCAG8, RMND1, BHLHA15, FOXRED2, SIPA1L1, MSL3B, GAP43, DUSP6, MRPL35, GPR12,
ACKR3, AADAT, TBATA, CCND2, KLHL14, AZIN2, DAPP1, DGKE, OCA2, TTI1, SEC63, ABTB3, UBE2QL1, GDPD5, CCDC102B, INSYN2B, EPHA8, DUSP4, TEF, RAB3A, SLC25A23, BNC2, POLR3A, KLHL20, TRMU,
GPR3, CALB1, OXNAD1, ANKRD63, SSBP2, CPA6, TMEM200A, SLC16A2, PLRG1, CCNY, LPAR4, LIMK2, ARHGEF3, EPHA4, MKX, TEX2, RGS14, SMTN, LDHD, XYLB, FRMPD4, TTC7B, ECHDC1, MAF, FUT1,
STK32B, DNAJC1, BEGAIN, WNT10A, TAC4, LGI2, MEIS1, ARMC10, IL1B, LHX5, ATP9A, HEXIM2, DEF6, TIMP3, QKI, NUDT10, GRB10, PRNP, BTBD3, ZNF703, H3-3B, SACM1L, KLHL21, IL1RAPL2, NCAM1,
SUSD4, CYP2E1, ACOX1, PSEN1, CYTH4, ENOX1, CD33, LINGO2, STMN3, RSAD1, LRWD1, GATA5, FAM53A, SLCO5A1, CCDC9B, MARCKS, GAS1, RIMS1, ATL1, ATP2B4, LRCH4, SLC16A7, LAPTM5, COL25A1, PPP1R14C,
RUNX1T1, CTNND2, ANO1, HPGD, PHACTR1, ZSCAN25, PLCL2, INTS13, SLC25A16, TMEM192, RFLNA, PIGC, RRP9, POLR2J, LCN2, C5orf46, ZFPM2, HOXB9, SMARCD3, NDST2, TBX1, GABRG1, MPC1, FOXQ1, TNPO2,
GCC1, METTL13, TCN1, ZNF277, PRB3, FRMD4B, PKP1, ARHGDIB, TXLNB, KIF3B, SLC52A3, DHX35, KLK6, SEMA3A, HM13, STAC, TOX4, DLX3, GJB3, CTNNA3, RWDD4, EPHA6, MTIF2, VPS26A, LIN9,
IL1RN, SERPINF2, MTERF1, SLC35E4, IRX2, TRIM56, HCLS1, HOMER3, SCN3B, BIK, TLL1, ANKRD30A, ZNF503, NOTCH1, SLC45A3, COPS6, KAT6B, PKIG, CAMKV, PPFIA3, C1QTNF1, CSTF2T, MAP3K21, TPTE, ACOXL,
PDE12, OR8G3, TAGLN3, SMARCA4, IQCJ, RIPK2, MRPS35, COPS3, ZNF814, AMDHD2, PDLIM4, CAPN7, PRELID3B, WDR89, KCNU1, FAM185A, FGFR1OP2, ABHD5, GCDH, TMEM43, RAD18, CD68, MAPKBP1, CDHR3, RECQL4,
TBX3, RINT1, FOXP2, CCRL2, PRICKLE1, AMIGO2, ADGRB3, BMAL2, ZNF133, SIN3B, DNAAF3, SLIT2, DACH2, GLYATL2, RTN4RL1, ZNF521, HDAC8, WDR83, CREM, CNKSR2, SOD2, KCTD8, FAM184B, BLTP3B, FOXL1,
NXPH2, IFT57, PPP1R15B, CRYBA2, ZNF440, SARM1, GIGYF1, C3, TMEM145, SEMA3B, CTNNBL1, MYH16, EPS15L1, ZIC3, PDE2A, NDUFA5, FOSL1, MAP3K4, EYA1, GRHL2, DOC2B, ELFN1, GDF6, DIO3, PACC1,
FAM162A, CEP104, HTD2, SLIT3, CHMP2B, ATP2C2, ZNF853, THSD7B, FZD8, PWWP3B, IFI30, TAB2, GALNTL6, ASCL5, USP4, CRBN, BCAR3, NTNG2, FOXN4, DFFB, FA2H, KRT81, SNX25, PREX2, AGA,
PARG, PLXNA3, RBM6, PNKP, ZNF706, CILP, PHKA1, SCN5A, AGTR1, AKAP12, AK1, RIPK4, PABPC1, COQ8A, PLXNA2, IMMP2L, RNF24, PPID, KDR, ERGIC2, FAM43A, SHANK3, FOXA2, CPSF1, FRMD3,
PLA2G7, IGSF11, ITGB8, PUS7, STRIP2, ITCH, UPRT, RAC2, CRABP1, KLK5, SLTM, TOMM70, FAM78B, POU3F2, RTL5, FOXC1, COL22A1, CAMK2G, RRAGD, RSPO2, CWH43, AVPR1B, FEV, DGAT2, CHRDL1,
CASD1, SEPSECS, RPS6KL1, S100A2, SALL3, KRTAP4-16, HHLA1, GPR4, RBBP5, NCKAP5, YIPF6, SLITRK4, RASA3, ADAMTS3, CLDN15, TMEM9, NEURL1, POLR3F, AUTS2, TSEN2, FOXP1, SLC1A3, KCNJ8, RCN3, TRPS1,
CD164L2, CAMSAP3, ST3GAL6, TMEM47, HS6ST2, NPTX1, DLX5, ACSL1, LRCH2, DDX27, SH2D2A, ZNF248, NTS, RADX, NRXN3, NUDT13, EYA2, BLCAP, CORIN, FSTL3, CAPN8, DRG2, EPHX4, IFITM3, OPLAH,
EMP1, SOX2, SH2D3A, KRTAP5-10, CDH13, NALF2, CDK11B, UNC13D, CPLX1, GFRA1, TMEM255B, SLC39A4, LHFPL3, TES, CENPVL3, SERPINB5, STXBP6, MLKL, SOX18, PPFIBP1, GPR143, VCAN, POLR2J3, HEBP2, CCDC6,
GPC5, NDUFAF6, TSHZ3, CKMT1A, DGAT1, CYP7B1, UNC5D, LHX6, C6orf118, PRPF6

Down-regulated or lower (1095):
GPX3, CCNB2, TGIF1, XXYLT1, NFYB, METTL3, TRIM59, ZNF747, RFX5, LIN9, TEX15, CASP10, MELK, RAB7A, GNG4, PRTG, TMEM44, SCRN1, ZSCAN12, ZNF410, NEDD4, BNC1, PKN1, CARD16, MYO7A,
C5orf15, ATP1B1, GOLPH3, TKTL1, NSUN2, TMX1, MYBPH, RSKR, DNAJB12, ARHGAP5, CIB2, CASC3, UGDH, COQ10A, RNLS, GLG1, TNKS2, PNMA1, CERS6, CHD7, PDE8A, SPATA31H1, CASTOR2, ATAD1, MRPL1,
SKAP1, PRKCQ, ZFAND5, ATP6V1H, ZNF268, LGR4, SUZ12, TRAPPC8, ZDHHC7, CDK13, UBA5, SLC75A1, RBM7, CTNNA1, ZHX1, VIPAS39, TDRD5, TRPC1, STAMBP, OSGIN1, RNF138, TBCE, CAVIN2, TFR2, TMTC3,
ZNF718, TLK1, TLE4, HRNR, MCU, OSGEP, RIMOC1, VEZT, DTNA, EXOSC2, TRAPPC6B, BPNT2, DEPDC1B, ITGAV, TLCD2, NUDT17, CLN8, PPWD1, SLC12A8, NUMB, CBR1, RAB31, ECHDC3, ACBD5, DMAC2L,
ATE1, MICU3, CENPV, SPSB4, UCP2, PRORP, DAAM2, XPR1, BTBD1, ECE1, POLE2, ADSS1, SEPTIN7, PRKAA1, PROSER3, MATCAP2, BMERB1, UTY, SMAD2, GLS2, RMP24, PPP1R12A, SLC71A2, MAP2K4, UBE2K,
RACGAP1, TEAD1, PLEKHA8, HDGFL3, ARHGEF10, TARS3, SRGAP2B, CYP4F3, ARHGEF26, ADORA1, ZNF567, HOXB5, DYNC1LI2, PAQR9, SSH2, AASDHPPT, LIAT1, POFUT2, TOR4A, SPG7, NADK2, MSL1, TBK1, HOMER2, TLR6,
ARHGAP4, EOGT, DLG1, CFLAR, SV2A, ETF1, TPST1, PLAG1, VPS37A, ZFY, DENND5B, STARD3NL, PAWR, FAM13A, PDE4A, C8orf88, METAP2, NUDT19, SLC47A1, TMEM253, SDR42E1, NTN1, PCMTD1, GEMIN2, GSR,
NDC80, RASGRF2, GGPS1, ZNF223, MBIP, BCL9L, FAF1, CABYR, SESN3, MAPK6, RUVBL1, PCYT1A, EDIL3, BAZ1B, ARIH1, PLPP2, GLCCI1, ZNF607, ANP32E, ROCK1, SLC25A37, UCHL1, PITX2, CCDC184, OPTN,
TMOD3, CELF4, STAM, FOXK1, ENTR1, CTNNAL1, NBR1, ATP6V0A1, RPSA2, MAGEF1, ZWILCH, CTSL, NEFM, ZYG11A, MLLT3, MTFR1, RNF41, SLC25A26, PIMREG, ZBTB41, P3H4, PDCD6, SFTPA2, HES7, CYP4F11,
RPS4Y1, TET2, PRDM13, MRPL15, RAB2B, RGS3, ZSCAN30, TNFAIP1, PTPN14, NRAS, DIPK2A, RND2, EIF4G1, CA13, TUBA1A, ENOPH1, ECT2, HIKESHI, MEGF8, SYDE1, CT83, UQCRFS1, CNRIP1, KIAA1614, TBL1XR1,
AVL9, RB1CC1, AGL, EME2, CCNA2, RASGEF1A, MED12L, KCTD19, TJP2, GTF3C4, ERLIN1, FNDC1, CNN3, GOLM1, ADAM22, IRAK3, RALGAPA1, TRUB1, SERPINH1, FNBP1, CELF2, OCIAD1, EHD2, WDR18, ADCY8,
UBQLN1, ZNF276, RHOBTB3, AP4S1, SDCBP, BASP1, TAX1BP1, CWC27, ZIC4, FRMD5, FAM171B, ZNF569, SLC25A21, ZFP30, ZBTB38, TMEM259, PPP2R3C, IGF2BP1, CFL2, DDIT4L, YAP1, AP1M2, UBASH3B, CTBP2, POLR2M,
MARCHF4, MAN2A1, EXO5, MMUT, PGAM4, NCAPG, ST3GAL2, COMMD2, MT1A, ABCD4, HOXB7, HERC6, CKAP2, ARHGEF17, LSM14A, AIFM3, MTMR9, PSMA6, IL1R1, ZSCAN18, MAP3K14, LDB2, GCLC, ITFG1, MORF4L2,
CD2AP, ST3GAL5, ORMDL3, PAFAH1B1, EMB, RPAIN, USP6NL, PRTFDC1, TRIM6-TRIM34, BNIP2, ZMYND8, PPP6C, ATP1B3, KIF2A, HTR1B, ANAPC7, STAT4, TM4SF1, PLLP, RPL36AL, TMEM106A, SNRPD2, ZNF232, SERPINI1, RBBP8,
TMEM41B, RMI1, ULK2, HERPUD2, PSMD6, RNF212, PEX26, PTEN, RPRD1A, CUTC, KRABD1, UBE2V2, PRSS51, ANKRD2, LIPH, PLEKHS1, XK, NCOA7, DTD2, RAB8B, ZFP69, B4GALNT1, MC1R, RELL1, IST1,
FYTTD1, ERBIN, ELP2, LRP12, EGLN1, FXR1, DBR1, SLC30A9, PRPF4, KYNU, IFT80, RUMY3, CDH24, NKX2-4, ZNF680, SGTB, SNX4, MRPL3, CXXC1, DNAJB4, ASL, TBC1D30, HECW1, ATP10A, MYOM2,
CEP170B, RAB3IP, TBC1D12, KRT222, SHOC2, FZD6, ZNF285, TBCEL, PIK3R4, FAM177A1, HPSE, NKX2-5, GRHPR, ARMCX2, USP44, MBD4, PROS1, C11orf71, ZNF226, TRIM37, TMLHE, ZNF84, HEXA, IL18, TIGAR,
GRAMD1B, CCDC85C, USP9Y, TIPIN, NXN, GPSM2, NNMT, GPNMB, ANKRD33B, MEGF9, GRAMD2B, RPL22L1, ASCC1, ZNF560, ANP32A, RPL37, SMAD4, FAM162B, SLC46A3, ITGB5, SOAT1, GAREM1, NAP1L5, FCGR2B, CTIF,
SMC4, RUSC2, AKR1E2, ADAM9, LIFR, TRAPPC13, HSD17B11, BRI3BP, MAP10, KDM5D, SRSF8, CDC123, JADE1, LBX2, ZNF397, SMIM15, DTX2, GTF2I, VSIR, COL4A1, ZNF140, LRRC8C, TRNP1, XRCC3, C9orf40,
TOR1AIP2, PDE4D, ZNF573, COL3A1, PDCD5, SPTSSA, SKA1, EFNA5, ZKSCAN7, PSMC1, TLCD3A, ZNF544, SLC43A3, ADGRG6, SHPK, ADAMTS12, PRSS23, SERPINB9, LYPLA1, GTF2A1, HENMT1, KIF21A, EED, HOXB8, LMBRD2,
TMEM123, ACVR1B, SPATS2, DMKN, SLCO4C1, TFPI, SOS2, ARF6, TOX4, FAM20B, ZNF879, GCNT3, DAPK1, SUN1, AFAP1L1, HOXD9, UBE2D3, PTGR1, ANO4, QNG1, TUSC3, HNRNPC, CDKN2A, RFK, DEPDC7,
PPP3CA, NUDT5, HLA-C, COCH, PLEKHG4, NOVA1, RIC3, ZNF146, CHRNB1, CPM, BTG3, TIAL1, COLGALT2, FAM135A, FGF12, CRIM1, TUBB6, HNF1B, HABP4, CAVIN3, CPSF2, MEF2A, HYCC1, PLOD2, CFAP251,
H3C7, SLC10A4, NAPRT, IL6ST, AMDHD1, RGS20, DCAF12, CELF6, RASAL2, HNRNPD, TCF24, TRIM62, TNFRSF10D, RIMS2, PRPSAP2, TTC5, VIM, LZTR1, ARMCX1, ICA1, CMIP, CAVIN1, ARMCX4, TSTD1, PARP6,
SLC16A5, BCL2L13, G2E3, PAFAH1B3, QRFPR, NMT2, RFX7, GRK3, REXO2, PCDHB5, HFE, METAP1, ADAM10, UBA3, FEM1B, DSC3, USP25, XAGE1A, SLCO2A1, SRD5A1, RASEF, PLAC8, LYN, CSNK1A1, TMEM245,
NEK9, AGTPBP1, NETO2, LASP1NB, KAT2A, KIF23, SLC25A40, PLS1, USP14, ATL3, FAABTP, NAAA, IGF1R, NSMAF, FOXE1, TOR1A, ZNF470, MDM2, COQ8B, STAT3, AATF, BAZ1A, TAF15, IVNS1ABP, RAB5C,
UCHL5, OXER1, B4GALT6, SPTLC1, CADM1, STING1, OSMR, CKB, HACD3, HEATR5A, RASSF3, NAT8, DDX43, DNAJB14, DIMT1, TMED2, MEST, CCDC144A, LSR, PAQR7, ZNF599, NFIA, PAQR3, NUP42, NFKB1,
ZNF260, HMGCS1, PFKP, LARP4B, CUL4A, USP18, PFAS, SCO1, CDC42SE2, SMC5, CGN, NPTN, FHOD1, UBE2T, MT1E, AKR1B1, METTL17, USP32, WSB1, TMF1, SLFN12, ABCB4, AMFR, CHST3, AP4E1,
WDR62, DQX1, SUPT20H, SIGMAR1, CRAT, ZFP28, LRR1, CEMIP2, IBTK, MIER2, NEK7, ZNF367, TAS2R50, ZNF714, APP, POPDC1, UBE2G1, F2RL2, TMSB4Y, PKN2, ZNF382, PPP1R2, NR0B1, SEC23A, ERAP2,
MMP15, IDI1, FANCC, UNKL, SHTN1, KLF8, ZNF502, FAM120AOS, RPL17-C18orf32, VAMP1, STAT5B, ZNF420, PSMD11, PAF1, IGFBPL1, GPRIN1, TXNRD2, MIDN, ERI1, FAM131A, STK24, PPP1R14A, ALX1, SPAG7, DSG2,
RSPRY1, ANKRD18B, CREBZF, GATA2, MYO3A, MAP2K1, IREB2, LYSMD2, RNF115, THOC7, NLN, EIF1AY, ANTXR1, HEG1, NEMF, ATXN7, EI24, FA2H, SLC39A6, MTREX, IFT122, GSTM1, TNNI3, CFHR1, RBM17,
LONRF2, LRCH3, HOXC10, NTN4, DCLRE1A, NEIL3, CACUL1, DROSHA, DNAJB11, DEPDC1, PDGFB, DAZAP2, MTMR12, CACNB1, IFI27L1, ZNRF2, ZNF74, NCS1, SGMS2, MEIOC, PTCH1, ZNF883, BARHL2, TMEM68, LIN7A,
IFNAR2, SLC17A8, PAFAH1B2, LMO7, NGRN, STRN3, FBXW2, PCDHGA5, SNRPA1, YWHAG, ABCC2, TRAF4, PIGS, SWAP70, ZNF354C, HTR1D, EIF4E, CYP24A1, CHST15, CNOT6L, SWI5, NUMBL, SRP54, GNA15, LHFPL3,
ZFAND6, TP53, SYNGAP1, MTF2, SLC35G2, NUP155, MPPE1, NUP54, LIN52, DDX19B, MSRB3, SHCBP1, CNBP, ARK2N, HELLS, MAGEB2, CEBPD, RPS29, RRAD, TCEA1, KLB, MBNL1, GPX7, CDC73, ADPGK,
TTC33, HEYL, SLC41A2, TOR1B, ORMDL2, NKX2-8, TNFSF9, GOLIM4, SRGAP2C, CCT8, MTCL1, POU4F1, NCEH1, NQO1, INSIG2, RO60, MAPRE2, WDR70, CXADR, PCSK7, RUBCN, MTMR2, PDCD10, KNSTRN, APOBEC3F,
CNTROB, FOXL2, P2RY1, TP53I3, SLC25A35, MRM1, SFMBT2, ZNF512, DBF4, CENPK, GALNT1, TMCC1, DDX3Y, GNAQ, TOR1AIP1, ETV5, CHSY1, CALHM2, PCDHB7, ID3, FBXW11, NRROS, STAMBPL1, IMPACT, EHMT1,
FNDC3B, APOC1, TXNRD1, TPRA1, C1GALT1C1L, CRKL, ATP11B, GSTO2, RANBP1, VKORC1L1, BRMS1L, STAT5A, ZNF568, GTF2H3, NCK1, ULK3, MICU1, OXCT1, MIER3, MFGE8, SPART, SOX17, SERPING1, FBXL5, PALS1,
HECTD2, CNOT7, PPP1R3C, ZNF570, HPDL, CRK, IKBIP, FAT4, WASF1, BTN3A2, UNC13B, B3GALNT2, VCPKMT, FKBP5, ESCO1, MDGA2, PTBP3, MFF, ZBTB35, RHBDL3, ATP6V1E1, TNFAIP2, SNX13, B3GALT9, G3BP2,
NQO2, RAB38, ZNF229, MSI1, LTA4H, KCNH1, EAPP, ITGA5, ABL1, PHETA2, STK31, PTPMT1, NINJ2, QSOX2, C1orf56, PRXL2A, APBB2, CSTB, RFLNB, WDR59, CYBRD1, ZNF790, INA, MARCHF6, NRIP3,
LMO3, OTULIN, TCF12, TAOK3, C5orf22, HSPA13, ARHGEF39, LY6K, DNMBP, NECTIN2, ZFP37, MFAP2, SUB1, PDE3B, ZNF875, HMGCR, TAFA4, H2AZ1, MAPK8, KMT5A, TSPAN14, DNAAF2, ZFP42, RAB2A, PSTPIP2,
PHF12, DNAJC21, AGFG1, TARS1, MED15, MMACHC, LDAH, CARNMT1, TACC3, BTBD10, CBX3, CYBA, SEPTIN10, TEP1, SLC39A8, KBTBD2, MTRR, GNB4, KCTD9, ARSJ, FBXO17, ITSN1, PIK3CB, PIAS2, CACHD1,
SHC1, RBMX, ALDH16A1, PRR13, STOM, MAP7D3, DMRTA2, TRMT1L, PLEKHG4B, NKX2-1, DNAJA4, SSH1, SRXN1, ZNF24, ZNF585B, MYEF2, NIT1, SLC9B2, PCDHB6, PLEKHG2, PCDHA6, CHCHD7, ZFP82, AGPAT5, INO80C,
SS18, MICAL3, ARHGAP17, BRDT, LAMC1, ELOVL7, TMEM215, MFN1, SNUPN, ABHD17A, TRIP13, RAD23B, MPV17L, FBH1, KIAA1328, LAMC3, PSMD5, SIL1, FAM222B, OSBPL9, PELO, RECK, ZNF280A, HTATIP2, SPPL2A,
ENPEP, SEMA3E, CEP70, EID1, ATP10D, PNMA2, EREG, KCNQ3, PGAP4, SIDT2, GALC, CHUK, FGD4, ZNF572, MORF4L1, RPS20, POU6F1, CASZ1, SNX6, PICALM, TPGS2, PRKCI, COQ2, SACK1G, ZNF148,
SCFD1, UBXN2B, MYBL1, ARL6IP5, ADH5, NRG4, YY1, DPP8, PARP2, MOGAT2, VPS35L, PRC1, HAUS2, PBX3, SPAG5, NUBPL, ZIC1, NAGLU, ADAT1, TIMM17A

Study: GSE233647
